Organism: Homo sapiens
Source: Enrichr library LINCS L1000 Chem Pert Consensus Sigs
Set type: genes differentially expressed after treatment with a drug or compound
Resource: https://maayanlab.cloud/sigcom-lincs/#/Download

Up-regulated or higher (248):
ABCC1, ABLIM1, ACKR3, ADCY9, ADD3, ADGRE5, ADM, AFF1, AGPS, AHNAK, AKAP12, ANOS1, ANP32A, AQP1, AQP3, ARHGDIB, ASAP1, ATAD2, ATXN7, AZU1, BICC1, BST2, CA2, CADM1, CALR,
CAPRIN2, CASP2, CCNE2, CCT2, CD44, CDA, CENPE, CFD, CILP, CLPX, COL4A5, COLEC12, CPE, CPSF6, CSGALNACT1, CUX1, CX3CR1, CXCL14, CXCL8, CYP26B1, DDX21, DDX42, DHX9, DKC1, DLC1,
DLD, DMXL2, DNAJA1, DNAJA3, DNMT1, DOCK9, ECPAS, EIF2S3, EIF4G1, ELANE, ELP1, ENOPH1, ESYT1, F13A1, FABP4, FABP5, FANCI, FBN1, FGF1, FGFR1, FGL2, FMO1, FNBP4, FNDC3B, FUBP1,
GALNT10, GALNT7, GATM, GBP1, GBP2, GIMAP4, GNAQ, GNL3, GPC3, HEATR1, HELLS, HIP1, HK2, HNRNPA1, HNRNPU, HOXC10, HSP90AA1, HSPA4, HSPA5, HSPA9, HSPB8, HTATSF1, IDE, IFRD2, IGFBP5,
IKBKE, INPP4A, ISOC1, ITGA6, ITM2A, ITPRID2, KCNJ15, KCTD12, KDM3A, KIF20A, KIF23, KPNB1, KRT7, KTN1, LAMA4, LIMA1, LIMCH1, LMO2, LOXL2, LRP4, LTBP1, LUC7L2, LYPD3, MACF1, MAGEA3,
MAP3K5, MAP7, MBOAT7, MCM3, MDN1, MELK, MGP, MLC1, MMP12, MN1, MPO, MSL1, MTHFD1, MTUS1, MXRA5, MYOF, NAA15, NBPF10, NCALD, NCOA1, NDRG1, NFIB, NKTR, NOLC1, NOP2,
NOP56, NOTCH2, NOTCH2NLA, NPIPB3, NPTX1, NR3C1, NRCAM, NRN1, NTRK2, NUAK1, NUCLEOLIN, OGT, OLFM1, PBX1, PBX3, PCSK5, PDE4B, PDGFRL, PFAS, PIGB, PIK3C2B, PLAT, PMM2, PNN, PODXL,
POLR3E, POSTN, PPL, PPP2R5E, PRC1, PRKDC, PTHLH, PUM3, PUS7, PXDN, RAB11FIP1, RBM25, RBM26, RBM34, RBM39, RBM6, RBMS1, RCBTB2, RET, RHOB, RHOBTB3, RNASE2, RREB1, RRM1, S100A8,
SCGB2A2, SEC14L1, SET, SIRPA, SLC22A5, SLC39A6, SLC39A8, SLCO3A1, SNTB2, SOBP, SORL1, SPP1, SPRR2B, SPTBN1, SRSF1, STIP1, SUPT16H, SYNM, SYNPO, TACC1, TACSTD2, TARP, TCERG1, TCF7L2, TCN1,
TCP1, TFAP2C, TLR4, TNFAIP2, TP53BP2, TPBG, TPD52, TRIM14, TSR1, TYMS, U2SURP, UNG, USP10, USP7, VCL, WDR3, WEE1, WWTR1, ZDHHC6, ZNF185, ZNF512B, ZNF586, ZWILCH

Down-regulated or lower (244):
NDUFA7, RRAS, CYFIP2, TIMM9, CIAO2B, RABAC1, COX6B1, PCP4, WFDC2, PID1, PHLDA2, ISG20, ATP5MC2, YME1L1, RPS5, TAGLN2, TMSB15A, RPS27L, UCHL1, PSMB3, GSTT1, NPC2, CHAC1, MT1H, SIGIRR,
ABHD11, MT1X, NDUFB2, ALDH2, EPCAM, PAGE4, BTG1, MGST3, DPM3, GCHFR, CYCS, SERF2, AREG, SLC67A1, SST, CEBPG, RPL10A, MYL12B, ATF3, ASS1, YPEL5, IFIT1, SUGCT, SINHCAF, NPY,
BUD31, STX8, PRR15L, ACYP2, CYP4B1, COCH, MDK, MS4A1, SCNN1A, TMEM14B, RUBCNL, TM4SF4, SERPINF1, SEC61B, TMEM158, NAPA, SLC3A1, PFDN5, FAU, PIGP, VPREB3, MRPS16, OLFM4, POLR2I, TSC22D3,
GSTA4, SRC, PPP2R3C, GEM, GUK1, PCSK1N, CLDN7, MT1HL1, IFT27, MT1G, GSTP1, CKS2, COL6A2, RPL36, CLDN3, ISG15, CTH, LZTS3, SNRPG, POLR1D, PGLS, PNKP, MRPL33, XYLT1, NEU1,
RBX1, TRAF4, ATP5F1E, MLF1, CHRDL1, MRPL23, LSM2, NDUFA3, YIF1A, KLF10, CDH1, EPHX1, RAB33A, HLA-DQA1, IGBP1, SCN3A, SLC27A5, KLK5, RGS10, DNAJB9, COX17, ZNHIT3, RHOC, LCN2, IFT25,
CLMN, TCL1A, RAMP1, ATP6V1D, CYP1B1, EFHC2, RPA3, TESC, DCXR, CD52, RIPOR2, PAX5, DCN, CRIPT, CKB, NOTCH1, GABRP, IFI6, ANPEP, TAX1BP3, SAR1B, HNMT, CD200, ANG, IGFBP2,
SSBP2, GAPDH, NDUFS4, MSRB2, PROM1, WASHC4, COX7A2, BAD, ATOX1, TCEAL2, TMEM231, FIS1, COX7B, ZNHIT1, HDAC9, POLR2F, IER5, UBL5, UXT, RPL35A, POLR2L, TMEM176A, EDEM1, CCL19, LIN37,
DDIT3, FCMR, UQCR11, CD79A, GNAS, IFT20, DUSP2, CTSH, KCNN2, NDUFB11, RPL26L1, S100A6, TSPAN6, ZDHHC4, ATP5MG, MME, CEP57, COA3, LYN, RPS25, METRN, NDUFB1, CDKN2A, IFITM1, STEAP1,
IFI35, LY96, CUTA, PHYH, GGH, FSD1, SCAND1, CD48, RRAS2, TRAPPC2L, WASHC3, LYRM1, AOC1, MRPL40, COPE, MT1E, PRSS8, ADH1B, OAT, SPON1, SMPDL3A, HIGD2A, PFN2, ADK, OSBPL8,
ZNF277, HTRA1, COXFA4, DIPK1A, PHACTR1, POU2AF1, COX8A, MT1F, PENK, COQ8A, EIF1B, SNX11, SSR4, GPX4, CST3, NMU, LSM5, CNN1, CXCL13

Set: Arbutin
